CPC012 NPC 24H-BRD-A15010982-10.0
Homo sapiens, Enrichr library LINCS L1000 Chem Pert

Set type: genes differentially expressed after treatment with a drug or compound
Resource: https://clue.io/

Up-regulated or higher (96):
- ABCA5 (ATP binding cassette subfamily A member 5)
- ABCA6 (ATP binding cassette subfamily A member 6)
- ACTL8 (actin like 8)
- ADH5 (alcohol dehydrogenase 5 (class III), chi polypeptide)
- ADRA1A (adrenoceptor alpha 1A)
- AKR1C2 (aldo-keto reductase family 1 member C2)
- ALG8 (ALG8 alpha-1,3-glucosyltransferase)
- ANKRD12 (ankyrin repeat domain 12)
- ANP32E (acidic nuclear phosphoprotein 32 family member E)
- AOX1 (aldehyde oxidase 1)
- APIP (APAF1 interacting protein)
- ATP2A3 (ATPase sarcoplasmic/endoplasmic reticulum Ca2+ transporting 3)
- C5 (complement C5)
- CACNB2 (calcium voltage-gated channel auxiliary subunit beta 2)
- CASKIN2 (CASK interacting protein 2)
- CCND2 (cyclin D2)
- CCP110 (centriolar coiled-coil protein 110)
- CD81 (CD81 molecule)
- CDHR1 (cadherin related family member 1)
- CEP97 (centrosomal protein 97)
- CFLAR (CASP8 and FADD like apoptosis regulator)
- CLCNKB (chloride voltage-gated channel Kb)
- CLN3 (CLN3 lysosomal/endosomal transmembrane protein, battenin)
- CNOT7 (CCR4-NOT transcription complex subunit 7)
- COL4A6 (collagen type IV alpha 6 chain)
- CTF1 (cardiotrophin 1)
- CTRB2 (chymotrypsinogen B2)
- CYP3A43 (cytochrome P450 family 3 subfamily A member 43)
- DPF2 (double PHD fingers 2)
- DTL (denticleless E3 ubiquitin protein ligase adapter)
- EIF4E2 (eukaryotic translation initiation factor 4E family member 2)
- EIF5B (eukaryotic translation initiation factor 5B)
- ELAVL1 (ELAV like RNA binding protein 1)
- EP300 (EP300 lysine acetyltransferase)
- ERLIN1 (ER lipid raft associated 1)
- ESR1 (estrogen receptor 1)
- ETF1 (eukaryotic translation termination factor 1)
- FBLN2 (fibulin 2)
- FOXC2 (forkhead box C2)
- GABBR2 (gamma-aminobutyric acid type B receptor subunit 2)
- GCFC2 (GC-rich sequence DNA-binding factor 2)
- GDI2 (GDP dissociation inhibitor 2)
- GFI1 (growth factor independent 1 transcriptional repressor)
- GNL3L (G protein nucleolar 3 like)
- GOLPH3 (golgi phosphoprotein 3)
- GUF1 (GTP binding elongation factor GUF1)
- GYS1 (glycogen synthase 1)
- HEMK1 (HemK methyltransferase 1, mitochondrial release factors N(5)-glutamine)
- HUS1 (HUS1 checkpoint clamp component)
- IGHM (immunoglobulin heavy constant mu)
- INVS (inversin)
- ITGA10 (integrin subunit alpha 10)
- ITGA7 (integrin subunit alpha 7)
- KCNF1 (potassium voltage-gated channel modifier subfamily F member 1)
- KCNJ12 (potassium inwardly rectifying channel subfamily J member 12)
- KCNJ5 (potassium inwardly rectifying channel subfamily J member 5)
- KCNMA1 (potassium calcium-activated channel subfamily M alpha 1)
- KCTD12 (potassium channel tetramerization domain containing 12)
- KLHL27 (kelch like family member 27)
- LANCL1 (LanC like glutathione S-transferase 1)
- LMO4 (LIM domain only 4)
- LMX1B (LIM homeobox transcription factor 1 beta)
- LPGAT1 (lysophosphatidylglycerol acyltransferase 1)
- MACF1 (microtubule actin crosslinking factor 1)
- MAIP1 (matrix AAA peptidase interacting protein 1)
- MBNL1 (muscleblind like splicing regulator 1)
- MPZL1 (myelin protein zero like 1)
- NPR1 (natriuretic peptide receptor 1)
- NQO2 (N-ribosyldihydronicotinamide:quinone dehydrogenase 2)
- NRXN2 (neurexin 2)
- NUBP2 (NUBP iron-sulfur cluster assembly factor 2, cytosolic)
- PAK4 (p21 (RAC1) activated kinase 4)
- PLSCR2 (phospholipid scramblase 2)
- PLXDC1 (plexin domain containing 1)
- PRNP (prion protein (Kanno blood group))
- PTMA (prothymosin alpha)
- PTPN6 (protein tyrosine phosphatase non-receptor type 6)
- QKI (QKI, KH domain containing RNA binding)
- RER1 (retention in endoplasmic reticulum sorting receptor 1)
- RFX1 (regulatory factor X1)
- RGS10 (regulator of G protein signaling 10)
- RPS5 (ribosomal protein S5)
- SASH3 (SAM and SH3 domain containing 3)
- SLC29A1 (solute carrier family 29 member 1 (Augustine blood group))
- SMC1A (structural maintenance of chromosomes 1A)
- SNX11 (sorting nexin 11)
- SPINK2 (serine peptidase inhibitor Kazal type 2)
- SQLE (squalene epoxidase)
- SRC (SRC proto-oncogene, non-receptor tyrosine kinase)
- SUB1 (SUB1 regulator of transcription)
- SULT1E1 (sulfotransferase family 1E member 1)
- TFCP2 (transcription factor CP2)
- TMEM97 (transmembrane protein 97)
- TMPRSS3 (transmembrane serine protease 3)
- TNFRSF11B (TNF receptor superfamily member 11b)
- VEGFA (vascular endothelial growth factor A)

Down-regulated or lower (174):
SCAND1, PNLIPRP2, COL10A1, CPNE6, AP1S1, LSR, RETREG2, NTRK2, DPT, RITA1, CYP1A1, DNM1, ECPAS, CCNC, DOP1A, MAPKAPK5, TWF2, PAFAH1B3, KCNA6, AICDA, LBR, CDKN2D, EPS8, NR2F6, QKI,
BHLHE40, NET1, CNN3, PIK3R4, NAXD, KIAA0319L, IKBKE, TEDC2, PIP4K2B, CAPN3, SRC, PPIG, COL1A1, APOBEC3G, ESRRA, AVEN, HNRNPL, ALAD, CEBPE, DNAJC9, CDC25A, RARB, C2CD2L, ADI1, BLCAP,
ST3GAL6, ARHGAP33, HFE, CDH4, ERN2, NGRN, AP1S2, BAD, ADCK2, APPBP2, CALM3, ALDH18A1, DEGS1, CNPY2, ADARB1, GFPT1, CDC27, CDK2, HNRNPA3, RPL39L, EPOR, EEA1, CALU, CCDC40, CCL22,
CACNA1S, EED, ZNF821, GRAMD1C, CPLANE1, CALB2, ACKR4, POP4, CIAPIN1, GTPBP4, ATP6V1D, ATP6V1C1, CD27, CCND2, AJAP1, HBB, HNF4A, GTF2H5, CDC14A, DFFB, CDSN, ARMC8, ARAP3, SLC25A16, CIAO3,
GABRG2, KIF1C, ACTR5, ABCE1, FAM120A, FRMPD4, ATP5MJ, PUF60, SLC1A1, ASPH, CCL8, FOLH1, DTNB, CRYBB1, EVX1, NPBWR2, ANKRD13C-DT, ABCC3, GAPVD1, H2BC12, TIMM17B, CSPG5, PTK2, LINC01558, CACNA2D1,
DNAJB6, NOP14-AS1, MSH6, FDPS, PMPCA, FGFR1, DENR, SEC22B, CALML4, AMACR, KIFBP, IL17RC, GUCY1A2, ABCF3, C1orf21, MYL9, STAT5B, PIGB, CASP7, CALR, GRN, EXT2, CLTCL1, BMP5, FAM162A,
ERG, CRK, CDK16, GAPDH, ADAMTS7, NR4A3, LINC00574, CD47, CACTIN, DCUN1D4, AKT1, CACNA1I, DCAF15, CA12, CAMK2G, IGF1R, DENND4C, FAM149B1, IPO7, GK, DDX3Y, KCND2, CRB1, ANKRD34C
